Lumateperone (tosylate)_AsPC-1
Homo sapiens, Harmonizome dataset Tahoe Therapeutics Tahoe 100M Perturbation Atlas

Lumateperone (tosylate) perturbation in AsPC-1 cell line (Tahoe Therapeutics)

Set type: drug perturbation
Association: gene-drug perturbation associations by differential expression of gene following drug perturbation
Measurement: gene expression by RNA-seq

Increased expression (100):
AKAP12, ASPH, PSD3, EZR, AHNAK, SMAD3, HSPA8, EFNA5, SPTBN1, ITGA6, DSPP, EGFR, OGA, ARHGAP42, BZW1, LAMC2, ERRFI1, MYOF, DCBLD2, DST, DSCAM, EEF1A1, LAMA4, DOCK5, ARL6IP1,
MYH9, SDC4, NPM1, CORO1C, VCL, B4GALT5, KLF6, DNTTIP1, ARHGAP5, PLAUR, PRAG1, SLC5A3, KIF5B, CD9, UACA, MAP4K4, ASAP2, CD59, BCL2L1, SERINC1, ASAP1, ABTB3, TRIO, SERINC3, PRELID2,
ANLN, PLEC, RAD21, AHNAK2, NCOR2, YWHAE, ATP1B1, HNRNPA1, CAPN2, CDC42BPA, ITGA3, GNE, YWHAG, HSPA5, NCOA3, HIBADH, PPARG, SLC20A1, TNIP1, HNRNPH1, ANXA11, EPCAM, CDH17, EIF4H, ACTR3,
RALB, ITCH, CAB39, BCAR3, APP, EPS8, ZMYM2, GPRC5A, YWHAZ, AGAP1, LPP, ATP9A, PON2, MKI67, PPFIBP1, EIF3A, SLTM, HNRNPA2B1, ANO6, HMGB2, TNFRSF21, SMG7, EIF4A2, EMP1, FAT1

Decreased expression (100):
- DHRS9 (dehydrogenase/reductase 9)
- GAPDH (glyceraldehyde-3-phosphate dehydrogenase)
- NDRG1 (N-myc downstream regulated 1)
- BAIAP2L1 (BAR/IMD domain containing adaptor protein 2 like 1)
- HMGA1 (high mobility group AT-hook 1)
- TMSB10 (thymosin beta 10)
- SMURF1 (SMAD specific E3 ubiquitin protein ligase 1)
- EGR1 (early growth response 1)
- IGFBP3 (insulin like growth factor binding protein 3)
- MUC17 (mucin 17, cell surface associated)
- KLK10 (kallikrein related peptidase 10)
- MXD1 (MAX dimerization protein 1)
- FTH1 (ferritin heavy chain 1)
- RIOK3 (RIO kinase 3)
- ARPC1B (actin related protein 2/3 complex subunit 1B)
- ZSWIM6 (zinc finger SWIM-type containing 6)
- LMTK2 (lemur tail kinase 2)
- CD55 (CD55 molecule (Cromer blood group))
- FTL (ferritin light chain)
- BLZF1 (basic leucine zipper nuclear factor 1)
- SMC3 (structural maintenance of chromosomes 3)
- RAB7A (RAB7A, member RAS oncogene family)
- ERC2 (ELKS/RAB6-interacting/CAST family member 2)
- FOSL1 (FOS like 1, AP-1 transcription factor subunit)
- TXNIP (thioredoxin interacting protein)
- RABGEF1 (RAB guanine nucleotide exchange factor 1)
- F3 (coagulation factor III, tissue factor)
- PARD3 (par-3 family cell polarity regulator)
- SACK1A (scaffolding CK1 anchoring protein A)
- TPT1 (tumor protein, translationally-controlled 1)
- UBA6 (ubiquitin like modifier activating enzyme 6)
- UBC (ubiquitin C)
- PPDPF (pancreatic progenitor cell differentiation and proliferation factor)
- TSC22D2 (TSC22 domain family member 2)
- TAX1BP1 (Tax1 binding protein 1)
- MAP1LC3B (microtubule associated protein 1 light chain 3 beta)
- LAMB3 (laminin subunit beta 3)
- PPARD (peroxisome proliferator activated receptor delta)
- RPL35A (ribosomal protein L35a)
- P4HB (prolyl 4-hydroxylase subunit beta)
- HERC4 (HECT and RLD domain containing E3 ubiquitin protein ligase 4)
- UBE2H (ubiquitin conjugating enzyme E2 H)
- CLMP (CXADR like cell adhesion molecule)
- ARPC1A (actin related protein 2/3 complex subunit 1A)
- B2M (beta-2-microglobulin)
- SEC31A (SEC31 homolog A, COPII component)
- UPP1 (uridine phosphorylase 1)
- RPL8 (ribosomal protein L8)
- RBPJ (recombination signal binding protein for immunoglobulin kappa J region)
- GNAS (GNAS complex locus)
- SKAP2 (src kinase associated phosphoprotein 2)
- FA2H (fatty acid 2-hydroxylase)
- PNPLA8 (patatin like domain 8, phospholipase A2)
- PHLDA1 (pleckstrin homology like domain family A member 1)
- FAM107B (family with sequence similarity 107 member B)
- FAM3C (FAM3 metabolism regulating signaling molecule C)
- NOP58 (NOP58 ribonucleoprotein)
- RPS21 (ribosomal protein S21)
- ERO1A (endoplasmic reticulum oxidoreductase 1 alpha)
- ESYT2 (extended synaptotagmin 2)
- VEZT (vezatin, adherens junctions transmembrane protein)
- ARIH1 (ariadne RBR E3 ubiquitin protein ligase 1)
- POLR2A (RNA polymerase II subunit A)
- RPS11 (ribosomal protein S11)
- CALU (calumenin)
- SEC24A (SEC24 homolog A, COPII component)
- PKM (pyruvate kinase M1/2)
- MCL1 (MCL1 apoptosis regulator, BCL2 family member)
- FUT8 (fucosyltransferase 8)
- HM13 (histocompatibility minor 13)
- FOSB (FosB proto-oncogene, AP-1 transcription factor subunit)
- PABPC1 (poly(A) binding protein cytoplasmic 1)
- UBE2D3 (ubiquitin conjugating enzyme E2 D3)
- TRRAP (transformation/transcription domain associated protein)
- SP100 (SP100 nuclear body protein)
- RPS2 (ribosomal protein S2)
- GBE1 (1,4-alpha-glucan branching enzyme 1)
- RPLP1 (ribosomal protein lateral stalk subunit P1)
- ZFP36L1 (ZFP36 like 1 zinc finger CCCH-type)
- RAB2A (RAB2A, member RAS oncogene family)
- ARF4 (ARF GTPase 4)
- ITGA2 (integrin subunit alpha 2)
- RPL30 (ribosomal protein L30)
- MORF4L2 (mortality factor 4 like 2)
- RPS13 (ribosomal protein S13)
- RPS14 (ribosomal protein S14)
- GOLGA4 (golgin A4)
- FBXO11 (F-box protein 11)
- ARPC2 (actin related protein 2/3 complex subunit 2)
- RPS8 (ribosomal protein S8)
- CHCHD2 (coiled-coil-helix-coiled-coil-helix domain containing 2)
- ZNF207 (zinc finger protein 207)
- PDXDC1 (pyridoxal dependent decarboxylase domain containing 1)
- HELZ2 (helicase with zinc finger 2)
- RBM39 (RNA binding motif protein 39)
- WASF2 (WASP family member 2)
- PSMD14 (proteasome 26S subunit, non-ATPase 14)
- S100A11 (S100 calcium binding protein A11)
- SRP54 (signal recognition particle 54)
- SPAG9 (sperm associated antigen 9)
